Silenced gene: ZNF837
Species: Homo sapiens
Database: CM4AI KOLF21J CRISPRi Gene Perturbation Atlas, Harmonizome

Up-regulated genes (247):
A1CF, ABCC9, ACKR1, ACTN2, ADAM20, ADCY1, AIFM3, AKAP19, AKIRIN2, ALDH3B2, AMER3, AP3D1, APLNR, APOA1, APOC4, ARHGAP20, ARR3, ASB10, ASIC4, ASPM, ATP2C2, AURKB, BCL2L1, BLNK, BTNL8,
C10orf67, C10orf90, C11orf16, C19orf67, C1orf105, C1QTNF12, C2CD4A, C4orf17, C7, C8orf74, C9, CACNG3, CALML5, CCL25, CCN5, CCR7, CD300E, CD48, CD79A, CD9, CERS3, CETP, CFAP97D1, CFB, CGN,
CHIT1, CHRM4, CX3CL1, CX3CR1, CXCL16, CXCL2, CXCR2, CXCR5, DES, DHRS9, DLX1, DUSP10, EARS2, EEF2K, EFCC1, EFHC2, EGR2, ERMAP, EXOC3L4, FAM177B, FAM3D, FER1L6, FGF21, FMR1NB, FOXD1,
FSD2, GATA3, GATA6, GLYAT, GOLGA6D, GPR149, GPR68, GRIN2C, GRXCR1, HAND1, HAPLN2, HES3, HES7, HHIPL2, HIC1, HOOK3, HTR4, IGFL2, IL22RA1, IL22RA2, IL5RA, IL6, INHA, IP6K3, IRX5,
ITGAM, KCNS1, KHDC3L, KIF12, KLHDC8A, LEF1, LIPN, LLGL2, LSP1, LTB, LYPLA2, MAEL, MAGIX, MAOB, MARCHF10, MEIOSIN, MFAP5, MINDY3, MLC1, MMRN2, MPO, MPP1, MPZL1, MTMR2, MUC16,
MUC22, MYDGF, MYMK, MYOZ2, MYPN, NCALD, NFAM1, NKD1, NKX6-3, NLRP5, NMNAT1, NMUR2, NPB, NSG2, NUTM2F, OCM, ODAPH, OR13A1, OR52H1, OR56A1, OR56A4, OR9H1, OTOP2, PAQR3, PARVG,
PATE4, PCDHGA4, PCDHGB2, PCSK1N, PDCD1, PDE6A, PENK, PFAS, PGLYRP1, PHOX2A, PINX1, PLA2G4E, PLEKHH3, PLEKHN1, PLK3, PNMA5, PON1, PRB2, PRDM6, PRH2, PRKD1, PRSS36, PRSS57, PTPN7, RAB44,
RASSF6, RCN1, RECQL4, RHCG, RIBC1, RPA4, S100A2, SDAD1, SDSL, SERPINB5, SETSIP, SH2D6, SKOR2, SLC22A24, SLC22A6, SLC2A7, SLC30A3, SLC4A1, SLITRK1, SMCO1, SOAT2, SOHLH1, SOWAHB, SPANXB1, SPATA24,
SPDYE2B, SPEGNB, SPHK1, SPINT1, SPX, SRL, STRIT1, TAS2R42, TAS2R50, TBC1D3L, TFF2, TGM3, TGM6, THEM6, TLK2, TLR3, TMEM132E, TMEM135, TMEM176A, TNFRSF19, TPBGL, TPRX1, TRIM13, TRIM34, TRPC5OS,
TSPAN31, TSPAN8, TTC16, TUBA8, TVP23A, U2AF2, UBE2C, UPK1A, URM1, VILL, VSTM5, VXN, WFDC10A, WFIKKN1, ZC3H11C, ZNF414, ZNF503, ZNF514, ZNF557, ZNF57, ZNF596, ZNF66
